Organism: Homo sapiens
Source: Enrichr library LINCS L1000 Chem Pert
Set type: genes differentially expressed after treatment with a drug or compound
Resource: https://clue.io/

Up-regulated or higher (10):
CCDC33 IFNA2 HCG4B PODNL1 WDR26 DOCK6 FXYD5 CCDC40 ARHGAP25 DNAH3

Down-regulated or lower (17):
TANK, ZBTB24, CCDC144A, KIF5C, ID4, TOMM34, PHKA1, TAF6, NPAS2, RBKS, CDC16, CPD, TAFAZZIN, RB1, NAV2, KERA, TM9SF1

Set: CPC011 VCAP 24H-lamivudine-10.0
